Organism: Homo sapiens
Source: Harmonizome dataset DeepCoverMOA Drug Mechanisms of Action
Set type: drug perturbation
Association: gene-small molecule associations by differential expression of gene following small molecule perturbation
Measurement: protein expression by mass spectrometry

High expression (100):
DHRS2, NCAM1, ABHD2, CDKN1C, PEG10, CCN2, CPA4, KIAA0513, CLU, OSER1, TUFT1, SORBS1, MLLT3, CNTN1, EPPK1, CDKN1A, SERPINI1, CA8, ABAT, VGF, ANGPTL4, MAP2, ARG2, RGN, CRYM,
ATF3, VWA5A, CORO1A, GEM, HERPUD1, DAAM1, DKK1, PDE2A, MFGE8, LMCD1, TPPP, PRKD3, ODC1, GCH1, ABCB4, MIDN, FYN, JUN, MAP1LC3B2, LAMB2, CLGN, CCN1, SYTL2, PLCD1, DPYD,
FAM219A, DEPDC7, HYKK, CCDC170, CASZ1, ZFAND5, TDRKH, NAT1, GABRQ, BPGM, VWA5B2, ABCB1, TP53, CCDC186, SERPINE1, GFPT2, CSRP2, STARD5, ZNF503, CCND1, CD82, LOXL2, STON2, RAET1G, OASL,
IQGAP2, SRXN1, SAMTOR, BCL6, CAPN5, IRF6, PSAP, MLF1, DNAJC1, ENO1, TK1, WDR54, GAS2L3, CEP55, LPIN1, CYB5R1, PGM2L1, ATG4A, FTL, PRODH, CTH, ABHD4, NFE2L3, THEMIS2, TULP3

Low expression (99):
EREG, DIPK1B, TFAP4, LTBR, UBQLN4, PDE4B, IL27RA, SLC16A6, HS6ST2, MMP14, PLAU, KLK7, ADAM19, TNFRSF1A, DDR1, HOXB7, SCARA3, ZNF580, PPRC1, ZNF777, KLK6, ZNF282, HOXB9, F3, ZIC2,
LINGO1, KEAP1, AXL, ESCO2, TMEM51, KANSL1, E2F8, ADGRG6, TRIM7, HOXB8, IRX4, TRIB1, NSD2, GJC1, SLC38A2, WEE1, PATZ1, AEN, CYP24A1, SLC20A1, RARG, PITX1, PBLD, CHST3, ARID2,
PLAUR, NRIP1, SLC19A1, DCLRE1A, VCAN, SLC43A3, CDCA7, TNS2, MPZL2, ANO1, JDP2, KCNN4, TCF3, SERPINC1, RBBP8, TACSTD2, UCK2, PLPP2, ZMYND19, PCSK9, ZFX, PHF19, TGIF1, NTSR1, PBRM1,
SINHCAF, ADGRG1, INPP5J, FADS1, SCD, TET2, SUV39H1, GALNT5, NECTIN3, TYRO3, CALD1, CAPN15, DOT1L, BRD7, SLC29A2, TRAIP, JADE2, SOCS6, SETD5, LRP5, MYH15, BCL9L, SBNO2, MARVELD3

Set: Nexturastat A
Link: https://pubchem.ncbi.nlm.nih.gov/compound/71462653
